# LJP006 PC3 24H-palbociclib-10

Organism: Homo sapiens
Source: Enrichr library LINCS L1000 Chem Pert
Set type: genes differentially expressed after treatment with a drug or compound
Resource: https://clue.io/

Up-regulated or higher (57):
MVP, MUC1, TMEM45A, ADIRF, GREM1, ANK3, CYP4B1, CEACAM6, ADAMTS1, CCND2, TFPI2, LIMA1, MAGED1, KRT19, VCAN, SFTPB, SPINK2, PLAAT4, KRT7, CFB, IDS, SLC2A10, PIK3C2B, DEPTOR, YPEL5,
BASP1, TNFSF10, ROBO1, PIP, TXNIP, GALNT12, FHL1, TOX3, MXRA5, OBSL1, SCGB2A2, SC5D, MFAP5, TCF7L2, C2CD2, CHRDL1, IGFBP3, THBS2, GALNT7, EFNA1, S100A14, CLIC3, FXYD3, FEZ1, STK38L,
DUSP1, TCIM, AGR2, SLC1A1, TSPAN8, RARRES1, FRY

Down-regulated or lower (98):
TTK NETO2 CENPN ASPM UBE2S TACC3 TYRP1 USP1 DEPDC1 CD24 PBK CEP55 TPX2 GINS2 ZDHHC6 CDC6 NCAPG E2F8 KIF14 NCAPG2 ADAMDEC1 HJURP CXCR4 KIF20A OIP5
SHCBP1 NEIL3 MCM10 RACGAP1 MYBL2 FOXM1 GPM6B BUB1 BIRC5 NEK2 AURKB RUBCNL CDCA3 GTSE1 KIF18B DBF4 NSD2 KIF23 GINS1 YKT6 DCK CCDC86 APOBEC3B CENPE CXCL1
TOP2A MYBL1 CCNF NUP85 FEN1 H2AZ2 CENPU NCAPH EZH2 SPP1 ABCC5 CDKN2C NDC80 KIF15 KIF11 CDC25A PSRC1 TMPO NCAPD2 CDKN3 CDK1 S100A2 CENPA RAD51AP1 CCNA2
MAD2L1 SKA1 AURKA RRM2 PRC1 CENPF ANP32E SPAG5 KIF4A NUSAP1 UBE2C SYNCRIP LMNB1 BUB1B MKI67 CCNE2 HMGB2 DLGAP5 SPC25 PLK4 HMMR ASF1B FBXO5
